Organism: Homo sapiens
Source: Harmonizome dataset LINCS L1000 CMAP Chemical Perturbation Consensus Signatures
Set type: small molecule perturbation
Association: gene-small molecule associations by differential expression of gene following small molecule perturbation
Measurement: gene expression by L1000 assay

Increased expression (216):
LRIG1 TESMIN CACNA1D IKBKB KCNA4 MYC MOXD1 PHKB CEP170B MKRN3 GAB2 ZNF133 SETD5 FARP1 RBM5 OMG PTPN3 WDR91 ZNF195 FGG PDIA5 ASPH XPC FAT1 SPTBN2
ZNF337 HTR1E PGRMC1 AHCYL1 BRD7 FCHO1 HOXA11 CSNK2A1 CPT1A YEATS2 RNF19A AMFR TNS1 UBE2H B3GNT2 CMTM6 WASHC5 MAP1S LRRK1 TAF1D MYB IGSF9B DUSP10 MORC4 HOXB6
BCL2L2 LIG4 VPS13D ADPRM TERF2 SOX4 TBC1D8B TYW2 KDM4B SHC3 IER3 EMC2 MEGF8 PGM1 ALDOC LAD1 MAP1LC3C SPP1 IPO7 METTL25B ZNF277 NUP210 PMAIP1 PLCL1 GOLGA2
L3MBTL1 ZNF493 MYRF PRNP MCM4 KLF6 RIPK2 ETV5 MTMR4 ARHGEF18 DEFB1 SIPA1L1 IL15RA PATJ HSD17B12 SEMA4A EMX2 LRRFIP1 CNOT6 MED1 TLR2 MFSD6 FRMD4A ATRN RPLP2
ERO1A HNRNPF AK4 CXADR NASP MAGEH1 SEC62 PSG4 HOXB2 GNB5 SAV1 TINF2 HIBCH IRF5 SLC12A8 EIF3M RPS20 PCBD1 NAA15 PRKDC KAT6A SNX13 EPOR RUFY3 GORASP2
NBPF10 ETS2 USP25 SIN3B POLH TRIM66 ZNF14 SLC6A2 PSG7 BTG3 CYFIP1 RPP38 TUT4 KRT8 MAS1 DCAF7 PNN FLT4 EPB41L1 CSPP1 AGTR2 ABCA3 ASAP1 UNC13A SFTPC
ANKRD17 DTX4 ADAMTSL3 SFTPA2 TMED9 ZNF286A GCNT3 GPHN SMARCA5 PRMT2 PELO NUMB ATXN1 NEAT1 ELOVL1 NTSR2 KLK8 HUWE1 SCMH1 RAB9A TBX6 NOS1AP YWHAB SAMD14 PGR
PYGL MACROH2A1 PARD3 RAPSN VAPB RRAS2 SIAH1 LUC7L2 IRS2 RBM17 EIF6 SNX19 ZDHHC11 CRYZ CPOX LRRC8D ENTREP3 CLK2 ATP6V1H EIF3F GSDME VDAC1 PKD2 ARID1A TARS1
FGB MDM2 DZANK1 GRAMD2B SLC30A9 HOXB3 HIVEP2 AZIN1 TCL6 ASRGL1 INF2 OSBPL9 UBE2V1 OLIG2 SFTPB TPP2

Decreased expression (317):
AGL HTRA1 ZNF395 HCRT GZMH TIMM22 CCN5 FXYD1 KLRF1 NRAP PSMB9 UFM1 SCN1B XPO4 CISD1 DCC PRRX2 ATXN7L1 ACTN3 NTN1 ANGPT4 MYBPC2 CD8A SLC5A6 CSTA
TPD52L2 IRGC NEUROD1 CHRNA4 PAX7 ATP2A1 ANKRD2 VCAM1 MAGEC3 ARB2A AMPD1 PENK KLRD1 OMP ABHD17A REG3A SEC14L3 PLBD1 ASIP PSMD5 HBQ1 MTHFR MYH1 CERK SCRT1
B3GALT4 ACSS3 DDX6 EYA4 GSC2 CD160 CSRP3 CLTCL1 AOAH HAPLN2 CD8B HAX1 LCN1 POU3F3 PDE5A RAB40AL ST8SIA5 MYH2 GPR135 CDO1 FAM110D PRDX2 SHQ1 MLX MYOZ3
HOXA2 TNNT3 SERPINF1 POU3F1 HMGN2 MAST1 FARS2 MATN3 GZMM GTF3C4 ACTA1 PRKAB2 SOAT2 REG1A KLRG1 ADRB2 PREB SCNN1D COL6A2 SPAG11B MMP3 TNNC2 HAAO FNDC4 SCN7A
FST G6PC3 ZIC3 SNTG2 PRLH ECE2 ETNK2 CLEC3B SSUH2 CRTAM NUDT1 DUSP22 CYP2F1 GALNT1 PAK2 NLGN3 SLC1A7 BMP5 BIRC5 HSDL2 RNF5 TRIM3 SLC8A1 PTP4A2 ARHGAP28
MRPL41 CA14 GALR1 HOXA4 MYOZ1 GLB1L MPG CHN2 LBX1 ITM2B PCOLCE2 CKM SCO2 SHH PPP1R2C CORO2B F10 HRC MYL11 EFHD2 NCAPH2 OTUD7B HMGCR KCNH1 CUX2
GDAP1 PPEF1 COL13A1 ISL1 CSTF2 MGMT NME8 ATRAID KRT13 CCDC88C ZNF391 MYF6 ALAS2 SERTAD3 TNFRSF1B IFI35 PCDHGA1 ZMYM4 RANBP1 JPH2 SMPX GRIN2D ARR3 HOXD12 NUP155
DPM2 MAP3K7 PKP1 EPHA3 RARA NALF1 LIM2 HOXA7 PITPNM3 C1QTNF1 TRMT2A BLM CCL16 H3-4 BTG4 PRPH2 ABCB11 NCR1 GLP2R DPM3 SAGE1 ZNF780B MAGIX LASP1 GPR25
DISC1 TRDN NELL2 RHBDL1 PMFBP1 WRAP53 LFNG TTC38 GNLY SGF29 GRHPR SOCS7 PYGM PSMC3IP CCL25 CLIC1 TENM1 COL8A2 FOLR3 ZBTB7C MYBL1 ARIH2 TECTA GLT8D2 KCNE1
COL19A1 CYP3A43 HOXA5 TRIP13 HERC4 CHKB AGBL5 CHEK2 NAT1 TOP3A MAN1B1 NDN RPP30 UROS RXRB PIMREG C1orf21 SLC22A11 RPIA FOXD3 MTTP NELFE TMEM222 SPC25 EMC6
ST8SIA2 SRRD TBX21 TAF5 KCNC4 NKG7 GFRA2 ASB8 AIRIM ACOT8 GZMA GRID2 NEFH CRY1 IL1RN SOX5 CD247 NCR3 OLFML1 PRSS50 NEB GUCY2D SCN4A SLC67A2 ANGPTL2
CASS4 MYH7 CENPA LGALS2 PIAS2 CNGA3 LMAN2L MRPL2 REG1B GPD1 DNA2 UBAC1 GPR176 CASQ2 EIF2B1 KIF11 PRMT7 ADM2 HTT COL2A1 OPRD1 OMD PHB2 CDON TBCC
NPVF LHX5 EMC1 SYNGR4 XPNPEP3 FAM169A ABHD14A MOS REPS2 CCR3 SURF1 NCAPH RNASEH2B FGF18 UGGT1 SNRNP25 H2AC18

Set: BRD-K86593041
